Organism: Homo sapiens
Source: Enrichr library LINCS L1000 Chem Pert
Set type: genes differentially expressed after treatment with a drug or compound
Resource: https://clue.io/

Up-regulated or higher (135):
- ABR (ABR activator of RhoGEF and GTPase)
- ACAA2 (acetyl-CoA acyltransferase 2)
- ACTN2 (actinin alpha 2)
- AKAP13 (A-kinase anchoring protein 13)
- AKAP9 (A-kinase anchoring protein 9)
- ALAD (aminolevulinate dehydratase)
- ALDOB (aldolase, fructose-bisphosphate B)
- ANAPC5 (anaphase promoting complex subunit 5)
- ANGEL2 (angel homolog 2)
- ANKRA2 (ankyrin repeat family A member 2)
- ANXA7 (annexin A7)
- AP2B1 (adaptor related protein complex 2 subunit beta 1)
- APLNR (apelin receptor)
- APOE (apolipoprotein E)
- ARFGAP1 (ARF GTPase activating protein 1)
- ARHGAP28 (Rho GTPase activating protein 28)
- ARHGAP33 (Rho GTPase activating protein 33)
- ARHGEF18 (Rho/Rac guanine nucleotide exchange factor 18)
- ARSD (arylsulfatase D)
- ATXN2L (ataxin 2 like)
- AURKA (aurora kinase A)
- AURKB (aurora kinase B)
- BACE2 (beta-secretase 2)
- BBIP1 (BBSome interacting protein 1)
- BCL7C (BAF chromatin remodeling complex subunit BCL7C)
- BHMT2 (betaine--homocysteine S-methyltransferase 2)
- BIRC2 (baculoviral IAP repeat containing 2)
- C5 (complement C5)
- CA12 (carbonic anhydrase 12)
- CACNA1D (calcium voltage-gated channel subunit alpha1 D)
- CASQ2 (calsequestrin 2)
- CCNA1 (cyclin A1)
- CCPG1 (cell cycle progression 1)
- CD2BP2 (CD2 cytoplasmic tail binding protein 2)
- CENPN (centromere protein N)
- CEP72 (centrosomal protein 72)
- COCH (cochlin)
- COL18A1 (collagen type XVIII alpha 1 chain)
- COPS7B (COP9 signalosome subunit 7B)
- COPS8 (COP9 signalosome subunit 8)
- COPZ2 (coat protein complex I subunit zeta 2)
- CORO1A (coronin 1A)
- CPNE6 (copine 6)
- CREG1 (cellular repressor of E1A stimulated genes 1)
- CRTAP (cartilage associated protein)
- CS (citrate synthase)
- CSAD (cysteine sulfinic acid decarboxylase)
- DCLK1 (doublecortin like kinase 1)
- DDX42 (DEAD-box helicase 42)
- DECR2 (2,4-dienoyl-CoA reductase 2)
- DKFZP434A062 (uncharacterized LOC26102)
- DLEC1 (DLEC1 cilia and flagella associated protein)
- DNAH3 (dynein axonemal heavy chain 3)
- DNMT3L (DNA methyltransferase 3 like)
- DPT (dermatopontin)
- DR1 (down-regulator of transcription 1)
- DTX2 (deltex E3 ubiquitin ligase 2)
- DUSP22 (dual specificity phosphatase 22)
- EHD4 (EH domain containing 4)
- ELK1 (ETS transcription factor ELK1)
- EN1 (engrailed homeobox 1)
- ESRRA (estrogen related receptor alpha)
- ETV2 (ETS variant transcription factor 2)
- EXOG (exo/endonuclease G)
- EZH1 (enhancer of zeste 1 polycomb repressive complex 2 subunit)
- F7 (coagulation factor VII)
- FAM53C (family with sequence similarity 53 member C)
- FOSL2 (FOS like 2, AP-1 transcription factor subunit)
- FOXJ3 (forkhead box J3)
- FYN (FYN proto-oncogene, Src family tyrosine kinase)
- FZD1 (frizzled class receptor 1)
- FZD9 (frizzled class receptor 9)
- GADD45A (growth arrest and DNA damage inducible alpha)
- GALR2 (galanin receptor 2)
- GNAT1 (G protein subunit alpha transducin 1)
- GOLGA1 (golgin A1)
- GTF2H3 (general transcription factor IIH subunit 3)
- H2AX (H2A.X variant histone)
- HFE (homeostatic iron regulator)
- HMOX2 (heme oxygenase 2)
- HS2ST1 (heparan sulfate 2-O-sulfotransferase 1)
- HSPA1L (heat shock protein family A (Hsp70) member 1 like)
- HSPA4 (heat shock protein family A (Hsp70) member 4)
- HSPH1 (heat shock protein family H (Hsp110) member 1)
- IFNGR1 (interferon gamma receptor 1)
- IFT122 (intraflagellar transport 122)
- IGHM (immunoglobulin heavy constant mu)
- IL13RA1 (interleukin 13 receptor subunit alpha 1)
- IMPDH1 (inosine monophosphate dehydrogenase 1)
- KLHL20 (kelch like family member 20)
- LSM14A (LSM14A mRNA processing body assembly factor)
- MAP3K4 (mitogen-activated protein kinase kinase kinase 4)
- MATCAP2 (microtubule associated tyrosine carboxypeptidase 2)
- MEAK7 (MTOR associated protein MEAK7)
- MELK (maternal embryonic leucine zipper kinase)
- MLEC (malectin)
- NOS3 (nitric oxide synthase 3)
- NOTCH1 (notch receptor 1)
- NSG2 (neuronal vesicle trafficking associated 2)
- NUP188 (nucleoporin 188)
- P2RY2 (purinergic receptor P2Y2)
- PACSIN3 (protein kinase C and casein kinase substrate in neurons 3)
- PATJ (PATJ crumbs cell polarity complex component)
- PCK2 (phosphoenolpyruvate carboxykinase 2, mitochondrial)
- PDE4A (phosphodiesterase 4A)
- POLR1HASP (POLR1H antisense, pseudogene)
- POU3F2 (POU class 3 homeobox 2)
- PRPH (peripherin)
- PVR (PVR cell adhesion molecule)
- RAB31 (RAB31, member RAS oncogene family)
- RAB3GAP2 (RAB3 GTPase activating non-catalytic protein subunit 2)
- RETREG2 (reticulophagy regulator family member 2)
- SDHAF3 (succinate dehydrogenase complex assembly factor 3)
- SKIC8 (SKI8 subunit of superkiller complex)
- SLC17A7 (solute carrier family 17 member 7)
- TCP10L3 (t-complex 10 like 3 (pseudogene))
- TCP11L1 (t-complex 11 like 1)
- TLCD3A (TLC domain containing 3A)
- UBL4A (ubiquitin like 4A)
- USP22 (ubiquitin specific peptidase 22)
- VWA7 (von Willebrand factor A domain containing 7)
- XK (X-linked Kx blood group antigen, Kell and VPS13A binding protein)
- ZNF586 (zinc finger protein 586)
- ZNF839 (zinc finger protein 839)
- ZNF84 (zinc finger protein 84)
- ZNF93 (zinc finger protein 93)
- ZNHIT1 (zinc finger HIT-type containing 1)
- ZNRF4 (zinc and ring finger 4)
- ZP2 (zona pellucida glycoprotein 2)
- ZPBP (zona pellucida binding protein)
- ZRSR2 (zinc finger CCCH-type, RNA binding motif and serine/arginine rich 2)
- ZSCAN12 (zinc finger and SCAN domain containing 12)
- ZSCAN16 (zinc finger and SCAN domain containing 16)
- ZYX (zyxin)
- ZZEF1 (zinc finger ZZ-type and EF-hand domain containing 1)

Down-regulated or lower (127):
BMP4, ARL6IP4, EPS15, SYT1, DNPH1, ATOSB, ARHGAP25, RFX5, ZWILCH, TAF6, TSPAN3, GPR137, CDK5RAP3, FAM13A, CYP1A1, OXA1L, DDX3X, HCN2, SHB, IL6, ADRB3, ZNF821, GNG5, GATA3, GABRA2,
CROCC, HLA-DRA, TIAM1, ATP2A3, HSD17B11, DPP6, PPP1R13L, APOBEC3F, GABRR2, PLEKHH3, PRR16, TNPO2, NPAS2, ZXDC, DMAC2L, AOX1, EFEMP2, NIPSNAP1, AKR1C1, ZSCAN18, MAPKAPK2, CAPN10, CFAP410, PIK3C3, EVI2B,
ZXDB, GPAA1, HHEX, G3BP1, EIF4A1, NUS1P3, SGF29, GABRA4, FGFR2, DPYD, PPP1CA, ZSCAN2, TOP2A, RPIA, DPF2, ZWINT, ACVR1, ALMS1, BEND5, DHRS2, APBB2, BOP1, GLOD4, CYTH1, UBE3C,
CRB1, CRIM1, CTNS, GZMB, PNLIPRP1, ATP5PD, H3C8, TGM1, RECK, TATDN2, IGF2R, IDS, CASP6, CD40, DDX18, ADAMTS8, CSNK2A1, CMKLR1, AOAH, TCERG1, B3GALT1, CD207, XBP1, SMNDC1, CLCNKB,
EPB41L2, ACTR2, SLC25A46, TGFB1, FHL2, AGER, LPGAT1, EFCAB14, INHBA, UBE2L6, SHTN1, CHL1, INVS, AIMP2, EYA2, GM2A, FGA, BEX4, GPX1, FAM50A, NQO2, ALX3, SERPINA6, CISD1, DOCK9,
HNRNPA3P1, RBM6

Gene set: CPC006 SKM1 6H-hdac6 inhibitor isox-10.0
